# Isoeugenol-1560 mg/kg in CMC-Rat-Liver-3d

Organism: Rattus norvegicus
Source: Enrichr library DrugMatrix
Set type: genes differentially expressed in rat or human cells and tissues after a compound
Resource: https://ntp.niehs.nih.gov/drugmatrix/

Up-regulated or higher (284):
Abcb11, Abcb6, Acaa1b, Acaa2, Acadl, Acadm, Acads, Acadvl, Acat1, Acox1, Acsl4, Acsm2, Acta2, Adh1c, Ahcy, Akr1d1, Akr7a3, Ankrd13c, Aox1, Ap1ar, Apoa1, Apoa5, Apoc1, Arg1, Arl4a,
Arl8b, Armcx3, As3mt, Tat, Atf3, Atp1b1, Atp6ap2, B3GNT1, Baat, Bag3, Bola1, Btg2, Bzw1, C17h6orf62-ps1, C1qbp, Canx, Cavin3, Cd14, Cd302, Cdc50a, Cdkn1a, Cdo1, Cdv3l1, Cebpa, Cebpd,
Cept1, Chac1, Chka, Chpt1, Cinp, Cisd1, Cldn3, Clk4, Clpx, Cmbl, Cox18, Cpeb4, Cpt1a, Cpt2, Crat, Creg1, Crem, Ctsl, Cxcl1, Cyb5a, Cycs, Cyp2c6, Cyp2e1, Cyp3a18, Decr1,
Degs1, Depp1, Dhrs1, Dio1, Dnaja2, Dnajb9, Uox, Dram2, Dstn, Dusp5, Ece1, Echdc2, Ehhadh, Eif2s1, Eif2s2, Eif4a1, Emc3, Enc1, Ephx1, Ephx2, F5, Fabp7, Fmo5, Fos, Ftcd,
Fth1, Furin, Fzd5, Gadd45a, Gc, Gck, Gclc, Gclm, Gda, Gdf15, Gem, Glyatl2, Gnpnat1, Gpat4, Grpel1, Gsta2, Gstm1, Gstp1, Gstt1, Gstt3, Hacl1, Hadhb, Herpud1, Hmgcr, Hmox1,
Hprt1, Hsd3b7, Hspa13, Hspa8, Hspb8, Hspe1, Ier2, Il6r, Itpa, Ivns1abp, Jun, Kctd6, Klf6, Klf9, LOC302085, LOC366772, LOC679725, Lrpprc, Lurap1l, Macrod1, Mfsd2a, Mif, Minpp1, Mrpl9, Mrps33,
Mtarc2, Ndel1, Nedd4l, Net1, Nherf1, Nifk, Nipsnap1, Nlgn2, Nob1, Nop58, Npm1, Nqo1, Nr1h4, Nrbp2, Ntmt1, Nudt4, Nudt7, Nupr1, Orm1, Osbpl9, Papolb, Parp16, Pawr, Pbld1, Pck1,
Pdcd2, Pdia5, Pdlim1, Per1, Pex11a, Pgcka1, Pgrmc1, Pitpnb, Pmp22, Pmpca, Pnpla2, Pnrc1, Polg2, Ppcs, Ppp1r3c, Ppp2ca, Psma6, Psmb7, Psme1, Pxmp4, Rab11a, Rab17, Rab29, Rapgef5, Rcl1,
Rdh16, Reep6, Retreg1, Retsat, RGD1561181, RGD1563521, RGD1564906, Rheb, Rnf128, Rnf139, Rpl10, Rpl10a, Rpl12, Rpl39, Rpp14, Rps10, Rps17, Rps19, Rps3a, Rps6, Rpsa, Rsl1d1, Sar1b, Scarb1, Sds,
Sec22b, Sec23b, Selenof, Selenow, Serpina10, Serpina3c, Serpina3n, Serping1, Slc16a1, Slc19a2, Slc25a25, Slc25a33, Slc27a2, Slc38a2, Sod2, Sorbs1, Srm, Srsf11, St3gal6, Stat3, Stbd1, Stradb, Stt3b, Tacr1, Tcp1,
Tfrc, Timcc, Timm10, Tmed7, Tmed9, Tmem14c, Tmem256, Tmt1a, Tnfrsf12a, Tob2, Top1, Tpt1, Tsc22d3, Tsku, Ttn, Txn1, Ubald1, Ube2b, Ube2g2, Ubl3, Ugdh, Ugp2, UGT1A6, Ugt2b15, Use1,
Usp3, Vmp1, Yipf1, Yrdc, Zeb1, Zfp189, Zfp354a, Zfp36, Zfp36l1

Down-regulated or lower (316):
Tpcn1 Mrps16 Tubb5 Cela1 Atp5mc3 Map2k5 Sdf4 P4hb Hrg Nr1h3 Sult2a1 Mrpl27 Cd74 Prodh1 Samm50 Ybx1 Cox5a Plbd1 Rps11 Scp2 Skap2 C2 Osgin1 Acp2 Pah
Psmb9 Stat2 Rab5if Fahd2a Ibsp Hibadh Shfl Cyp7a1 Cxcl12 Sert1 Gsta3 Abcc6 Asgr1 Rbbp7 Rnase4 Park7 Gcgr Cideb Mbl1 Plpp3 Mrps5 Rad23b Ldha Atp5f1d Slc34a2
Pmvk Rarres2 Tubb4b Cope Popdc2 Mgat4b Plg Tnfrsf9 Tmem176a Serpind1 Plin3 Cyp1a2 Eif4g2 Sephs2 Acsl5 Acy1 Prodh2 Cyp2f4 Gucy1b2 Wfdc2 SULT1C1 Igfbp3 Mgst1 HSD3B Cpb2
Lhpp Mvd LOC120101643 Sdhb Stmn1 Cfi Sod1 Urod Tst Kank1 Grhpr Itih3 Adora3 Adhfe1 Tbca Mpnd Arap1 Vdac3 Nfib Lrp1 Dnpep Pxmp2 Gnb1 Spcs3 Carhsp1
Tspan31 Usp18 Tsc22d1 Vkorc1 Ebp Cyp2a2 Urah Pnp Sqor Ube2l6 Rnf130 Fabp1 Upb1 Ppdpf Alb Mgmt Psme2 Esd Cops9 RGD1565889 Shmt2 Csrp1 C4bpa Tfam Ran
Snw1 Abat Eci3 C1qb Ivd Adtrp Prkd3 Akr1a1 Dpys Sult1a1 Nme2 Il33 Plaat3 Psma4 Otc Fgb Ndufa3 Gckr Smim14 Pon2 Phb2 Psma2 Hnrnpm Fetub Pon1
Slc25a3 Nrep Gamt Fmo1 Ccl6 Prph Lamtor4 Cyp3a23-3a1 Rnaset2 Acsl1 Fads2 Slc39a4 Pc Stac3 Smpd1 Akr1c14 C1s Rbp1 Acly Mrps7 Rida Ccdc80 Lage3 Ndufb7 Apcs
Fads1 Uqcrh Nsdhl Rdh7 Agxt2 Etfb Suclg1 Lipc Copb2 Lcat Cyp2c11 Gys2 Gbe1 Tmem205 Sparc Cox7b Ddc Ndufs7 Mrps35 Fah Dcxr Cdc42 Isca2 Hspa5 Lamp2
Tram1 Hadh Rcbtb2 Slc38a3 Ces1c Alad Vtn Mrfap1 Cyp51 Bkgd Ndufv2 F10 Avpr1a RT1-Da Reln Alas2 Dgat2 Msmo1 Nit2 Mrpl41 Psmb3 Glul Npc2 Dmgdh Ttc13
Gnmt Lman1 Btf3 Ndfip1 Rbis Itih4 Pacc1 Apoe G0s2 Pts LOC685548 Khk Nipsnap3a Sc5d Taldo1 Hp Copz1 C13h1orf115 RGD1565157 Slc10a1 Hnrnpk Mvk Ppif Hal C4bpb
Mtarc1 Slpi Cbs Enpp3 Cyp2c22 Icam1 Ei24 Cth Tyrobp Acss2 Pemt Ssna1 C1qa Oas1k Acox2 Tmbim6 Aldh3a2 Ca3 Dynlt3 Mpc1 Fbp1 Hao2 Cpq C3 Adi1
Kynu Arhgef19 Atp5po Atp5mf Pecr Atp5f1c Ctdsp1 G6pc1 Pgk1 Oaf Atp5mc1 Tmem254 Gadd45gip1 Ang Mtch2 Mxd4 Atp5f1a Rpl32 Hmgn1 Fasn Rpl29 Rdh11 Bnip3l Gabarap Psmb10
Ndufb10 Sigmar1 Hsd17b6 Comt Ndufb5 Srd5a1 Glod5 Serpina3m Cxxc5 Mrpl10 Pklr Mrpl18 Proc Psmd2 Ldhal1 Aldh6a1
